# LJP006 HCC515 24H-QL-X-138-10

Organism: Homo sapiens
Source: Enrichr library LINCS L1000 Chem Pert
Set type: genes differentially expressed after treatment with a drug or compound
Resource: https://clue.io/

Up-regulated or higher (169):
ABCC3, ABHD4, ACTMAP, ADRB2, AHNAK, AKT3, AMDHD2, ANKRD28, AOPEP, ARID4B, ARL8B, ARMCX1, ASS1, ATF3, ATF4, BAZ2B, BCL6, BTG1, CAMLG, CCDC28A, CCL18, CCN1, CCN2, CCNG2, CD55,
CD9, CDC25B, CDKN1B, CEBPD, CIRBP, CITED2, CLDN1, COL10A1, COL11A1, COQ8A, CRIP1, CTDSP2, CYP1A1, CYP1B1, DAPK1, DDIT3, DDX3Y, DNAJB2, DUSP5, EGFR, EGR1, EGR2, EIF4B, ETV1, FGF13,
FOXN3, FOXO3, FOXO4, GAB2, GADD45A, GADD45B, GAS6, GATAD1, GLS, GLUL, GOLGA8A, GOLGA8H, GPX4, GULP1, H1-0, HBP1, HDAC5, HEBP1, HERPUD1, HLA-DMA, HLA-DQB1, HMGB2, HMOX1, HOXC6, HOXD1,
ICAM1, IDS, IGF1R, IMPDH2, IRS2, ISG20, KCNJ16, KDM5B, KLF6, KLHDC2, KLHL24, LETMD1, LGALS8, LXN, MAFF, MCL1, MED13, MED13L, N4BP2L1, N4BP2L2, NEAT1, NEU1, NPC1, NR1D2, NR3C1,
NUPR1, NUSAP1, OGA, OSBPL1A, OSR2, PAN2, PDGFC, PDK4, PELI2, PHF3, PLD3, PLPP3, PNRC1, POLD4, PPP1R15A, PSAP, QKI, QPCT, RAB5A, RAP1GAP2, RB1CC1, RBKS, RBM15B, RELB, RIOK3,
RNMT, RPS4Y1, RRAGD, RYBP, SAMD4A, SCNN1A, SECISBP2L, SERINC1, SERPINF1, SIRT1, SLC16A6, SLC19A2, SLC3A2, SLC7A11, SNCA, SNHG32, SOD2, SPAG9, SPINT2, STAG2, SWAP70, SYBU, SYNE3, TCTA, TENT5A,
TFE3, TFPI, TIPARP, TNS3, TPP1, TRAM1, TSC22D3, TSPAN4, TXNIP, UBXN7, UGDH, UPP1, WASL, WEE1, YBX3, YTHDC1, ZCCHC8, ZNF274, ZNF292

Down-regulated or lower (124):
- MYCBP (MYC binding protein)
- ZWINT (ZW10 interacting kinetochore protein)
- CCT2 (chaperonin containing TCP1 subunit 2)
- MECOM (MDS1 and EVI1 complex locus)
- CALR (calreticulin)
- RCAN2 (regulator of calcineurin 2)
- GALNT12 (polypeptide N-acetylgalactosaminyltransferase 12)
- TFDP1 (transcription factor Dp-1)
- MAGEA6 (MAGE family member A6)
- RGS4 (regulator of G protein signaling 4)
- TNC (tenascin C)
- CSTA (cystatin A)
- CKAP4 (cytoskeleton associated protein 4)
- CNN3 (calponin 3)
- MMP12 (matrix metallopeptidase 12)
- SLC19A1 (solute carrier family 19 member 1)
- TIAM1 (TIAM Rac1 associated GEF 1)
- SRGN (serglycin)
- ATP1B1 (ATPase Na+/K+ transporting subunit beta 1)
- CD24 (CD24 molecule)
- COL1A2 (collagen type I alpha 2 chain)
- RUVBL1 (RuvB like AAA ATPase 1)
- OAT (ornithine aminotransferase)
- SPP1 (secreted phosphoprotein 1)
- FASN (fatty acid synthase)
- LAP3 (leucine aminopeptidase 3)
- PGK1 (phosphoglycerate kinase 1)
- HBB (hemoglobin subunit beta)
- SKP2 (S-phase kinase associated protein 2)
- KCTD12 (potassium channel tetramerization domain containing 12)
- CALML4 (calmodulin like 4)
- ABCC5 (ATP binding cassette subfamily C member 5)
- UXS1 (UDP-glucuronate decarboxylase 1)
- HSPA1A (heat shock protein family A (Hsp70) member 1A)
- CCL2 (C-C motif chemokine ligand 2)
- COL5A1 (collagen type V alpha 1 chain)
- PSMD1 (proteasome 26S subunit, non-ATPase 1)
- PLBD1 (phospholipase B domain containing 1)
- HSPA8 (heat shock protein family A (Hsp70) member 8)
- ADAM9 (ADAM metallopeptidase domain 9)
- ARL4C (ARF like GTPase 4C)
- SELENBP1 (selenium binding protein 1)
- CYP2J2 (cytochrome P450 family 2 subfamily J member 2)
- TLR4 (toll like receptor 4)
- COL6A3 (collagen type VI alpha 3 chain)
- TNFRSF25 (TNF receptor superfamily member 25)
- SLC16A1 (solute carrier family 16 member 1)
- TF (transferrin)
- GSTM3 (glutathione S-transferase mu 3)
- LAPTM4B (lysosomal protein transmembrane 4 beta)
- EIF5A (eukaryotic translation initiation factor 5A)
- BAMBI (BMP and activin membrane bound inhibitor)
- COL3A1 (collagen type III alpha 1 chain)
- RGS1 (regulator of G protein signaling 1)
- SFN (stratifin)
- TARBP1 (tRNA guanosine 2 -O-methyltransferase TARBP1)
- ACKR3 (atypical chemokine receptor 3)
- TSPAN13 (tetraspanin 13)
- ADAM19 (ADAM metallopeptidase domain 19)
- DKK1 (dickkopf Wnt signaling pathway inhibitor 1)
- FGFR3 (fibroblast growth factor receptor 3)
- PLOD1 (procollagen-lysine,2-oxoglutarate 5-dioxygenase 1)
- AKR1B10 (aldo-keto reductase family 1 member B10)
- SDC2 (syndecan 2)
- TMEM14A (transmembrane protein 14A)
- SCGB2A1 (secretoglobin family 2A member 1)
- SCP2 (sterol carrier protein 2)
- ITGA4 (integrin subunit alpha 4)
- COL4A1 (collagen type IV alpha 1 chain)
- DEFB1 (defensin beta 1)
- HMGCS2 (3-hydroxy-3-methylglutaryl-CoA synthase 2)
- PI3 (peptidase inhibitor 3)
- PCK1 (phosphoenolpyruvate carboxykinase 1)
- TUBG1 (tubulin gamma 1)
- DDIT4 (DNA damage inducible transcript 4)
- SERPINE2 (serpin family E member 2)
- MAGEA12 (MAGE family member A12)
- TFRC (transferrin receptor)
- GLIPR1 (GLI pathogenesis related 1)
- FEN1 (flap structure-specific endonuclease 1)
- FABP5 (fatty acid binding protein 5)
- PSPH (phosphoserine phosphatase)
- SLC26A2 (solute carrier family 26 member 2)
- CA12 (carbonic anhydrase 12)
- DNAJA1 (DnaJ heat shock protein family (Hsp40) member A1)
- MLLT11 (MLLT11 transcription factor 7 cofactor)
- CEACAM1 (CEA cell adhesion molecule 1)
- PCOLCE2 (procollagen C-endopeptidase enhancer 2)
- TYMS (thymidylate synthetase)
- RTN1 (reticulon 1)
- LYZ (lysozyme)
- ACLY (ATP citrate lyase)
- PXDN (peroxidasin)
- LAMB1 (laminin subunit beta 1)
- PPP1R3C (protein phosphatase 1 regulatory subunit 3C)
- AK1 (adenylate kinase 1)
- EFNB2 (ephrin B2)
- S100A9 (S100 calcium binding protein A9)
- FABP1 (fatty acid binding protein 1)
- LEF1 (lymphoid enhancer binding factor 1)
- SCG2 (secretogranin II)
- IGFBP3 (insulin like growth factor binding protein 3)
- CPOX (coproporphyrinogen oxidase)
- MSX1 (msh homeobox 1)
- HMBS (hydroxymethylbilane synthase)
- SELL (selectin L)
- IL1RN (interleukin 1 receptor antagonist)
- EEF1A2 (eukaryotic translation elongation factor 1 alpha 2)
- PCNA (proliferating cell nuclear antigen)
- RGS2 (regulator of G protein signaling 2)
- FAM162A (family with sequence similarity 162 member A)
- FSTL1 (follistatin like 1)
- GPD1L (glycerol-3-phosphate dehydrogenase 1 like)
- GPER1 (G protein-coupled estrogen receptor 1)
- PGM1 (phosphoglucomutase 1)
- BPGM (bisphosphoglycerate mutase)
- XIST (X inactive specific transcript)
- ID2 (inhibitor of DNA binding 2)
- CXCL8 (C-X-C motif chemokine ligand 8)
- ADD3 (adducin 3)
- RRM2 (ribonucleotide reductase regulatory subunit M2)
- MAGEA3 (MAGE family member A3)
- LRP8 (LDL receptor related protein 8)
- KPNA2 (karyopherin subunit alpha 2)
